tetroquinone
Homo sapiens, Harmonizome dataset LINCS L1000 CMAP Chemical Perturbation Consensus Signatures

Set type: small molecule perturbation
Association: gene-small molecule associations by differential expression of gene following small molecule perturbation
Measurement: gene expression by L1000 assay

Increased expression (7):
TOMM34, DSN1, GHR, EPB41L2, MT4, ADH6, PNLIPRP2

Decreased expression (6):
ZMYM2, IFRD2, CCNB1, STXBP1, FZD5, SLC7A7
